Organism: Homo sapiens
Source: Enrichr library HDSigDB Human 2021
Set type: gene signatures collected for Huntington's disease research
Resource: https://www.hdinhd.org/

Genes (15):
AHCYL1 ARID4B CAMK2B CCL27 CPNE9 ERC1 ERC2 EXPH5 IGSF5 MARCHF5 PCP4 PHKB RAB33B TP53BP1 TRH

Gene set: Down-regulated Insoluble Proteins In Cerebral Cortex Of 8 Wk R6/2 Mice PXD004973
